Organism: Homo sapiens
Source: CM4AI KOLF21J CRISPRi Gene Perturbation Atlas, Harmonizome

Up-regulated genes (291):
A1CF, AAMP, ABCA10, ABCC12, ABCC3, ABI3, ABI3BP, ACAN, ACP4, ACSS1, ACTA1, ADCY10, ALDH8A1, ALDOA, ANGPTL4, ANKRD65, ARL2BP, ARL8B, ART4, ASAH2, ASAP3, ASCL5, ASIC4, ASMT, AXDND1,
BCL2L10, BNIP5, BRMS1, BTBD18, BTBD9, C19orf67, C1orf105, C1orf141, C1orf202, C1orf87, C2CD2L, C4BPA, C6orf163, CALR3, CAPN8, CATSPERQ, CBARP, CCDC177, CCN3, CCNI2, CCNP, CD79A, CDH2, CEP295NL, CFAP107,
CFAP70, CFAP90, CFP, CHTF18, CHTF8, CLUL1, CNN1, COG6, COL4A1, COL6A6, CPM, CREBBP, CRYBA1, CSRP3, CYP2J2, DCDC2, DCUN1D3, DENND10, DHH, DHRS9, DIRAS3, DLK1, DNAAF1, DNAI2, DUS2,
DZIP1L, ELL3, ENPP3, ENPP4, EPHA3, ERCC6, ESYT3, EXOC3L1, EXOSC10, F7, FAM181B, FAM234A, FAS, FBXO8, FER1L6, FGFBP1, FKBP2, FOXS1, FPR3, GATA5, GCNA, GDF5, GDNF, GDPD5, GNAI1,
GNAT3, GOLGA6L10, GPC6, GRK7, GSTT2, H3-7, H4C13, HCRTR2, HES7, HIBCH, HK3, HLA-DPA1, HMGB4, HMGN2, HPCA, HPR, IBA57, ICAM1, IFITM2, IFNK, IGSF22, IKBKB, IL10RA, INCA1, INKA1,
ITGAL, ITIH6, KCNN4, KDELR3, KIF7, KLF1, KYNU, LILRB3, LINC02798, LOC112694756, LRRC61, MBOAT4, MEI1, MITF, MKRN2, MRAP, MRPL51, MRPS14, MTMR8, MTRFR, MUC1, MYADML2, MYL11, MYL5, NAA11,
NCCRP1, NDRG1, NECAB2, NEU4, NEURL1, NFAM1, NGEF, NIFK, NKX2-5, NLRC3, NMUR2, NODAL, NPPA, NR1H4, NWD1, NXPE4, NXPH3, OLFM4, OLIG3, OPRL1, OPRM1, OR10A4, OR13A1, OR1C1, OR56A4,
OR6A2, P2RY6, PAGE4, PAPOLB, PAX3, PCDHGA3, PCDHGA4, PCP4L1, PCSK2, PDC, PDE6G, PDGFRA, PDIA2, PDK3, PGLYRP1, PIERCE2, PIWIL2, PKP1, PLAC1, PLPPR2, PLXDC1, PON3, PPP2R5B, PRDM16, PRDM7,
PRIM2, PROC, PRR22, PRSS38, PRSS50, PRSS53, PSG1, PSG8, PSTPIP1, PTCD1, PTGES3L, PTH2, PWWP2B, RAP1GAP, RASGEF1C, RAX, RFPL3, RGS11, RHEB, ROBO2, RPL27A, RSPH6A, SAMD11, SCN2A, SDR42E2,
SERPINB6, SHE, SHISA7, SHISAL2A, SLC11A1, SLC13A5, SLC16A8, SLC28A1, SLC38A6, SLC44A4, SLC6A19, SLC9B1, SMIM41, SMIM45, SMPD3, SNRNP25, SNTN, SP140, SPATA45, SPINK4, SPINK9, SPMIP2, SPP1, ST6GALNAC2, SULT2A1,
SUSD2, SVEP1, SYTL2, TERB1, TGM2, THRSP, THSD1, TICAM1, TJP3, TMC5, TMED6, TMEM151A, TMEM278, TMEM82, TMPRSS11E, TMPRSS12, TMPRSS13, TMPRSS15, TPM2, TRIM69, TRPM2, TRPM5, TTBK1, TTC36, TTLL10,
TUBA3D, UFSP1, UGGT1, UPK1B, UPK3A, UTS2B, VIRMA, VSTM2L, VTCN1, WDR75, WDR93, ZC3H11C, ZDHHC11B, ZNF121, ZNF404, ZNF98

Silenced gene: TEKT2
